Organism: Homo sapiens
Source: Harmonizome dataset CM4AI KOLF21J CRISPRi Gene Perturbation Atlas
Set type: gene perturbation
Association: gene-gene perturbation associations by differential expression of gene A following perturbation of gene B
Measurement: gene expression by RNA-seq

Increased expression (236):
CELF6 NCBP2L AKR1C2 MAGEA2 ADIPOQ TMEM151A HORMAD1 ECEL1 TBX15 SH2D6 BATF SFXN3 PPBP SPINK4 NTRK1 TSSK4 SBK2 NAPSA MYO7B SLC6A2 GPR52 MAGEB16 XAF1 CD1D TNFSF10
MFAP5 ZAP70 MAS1 THEMIS ARSH DGKB ERAP2 MAP3K4 GPT HIGD1C CHTF8 MRC1 AVP IL2RA SHCBP1L ADGB NRROS DEFB124 PCDH8 GNAT3 C9orf152 ACTL7A GNG13 HBZ RBP4
CATSPERH WNT16 FCMR OR51M1 LY6H ARL14EPL OR7D2 PARVG KL CNTN6 LRRN4CL OR1C1 TEDDM1 IFIT1B REELD1 DEFB109B CIMAP1D CFAP97D2 STPG3 AVPR1A AVPR1B PLEKHA8 ACER1 SPRR2E DYNAP
LTK DMBX1 CKM CALCA CD48 NXPE1 PTPRC GGT6 PRB1 RAET1E ZNF98 AWAT1 GDF10 SLC45A2 BEST3 ASIC4 LRRC72 TARM1 IL1RN SAA4 TSPO2 NPFF SLC9A3 MIP MS4A6E
FCGR3B C22orf42 CTXN2 SLC4A1 TG KCNC2 PIP FCN3 ANKRD62 DMTN NT5C1A HAND2 CALML6 IER5L IHH LGALS14 SPRN FZD1 ACKR2 STAB1 CFB DRD1 C2CD4A HOXD3 FOXE3
BPIFB3 NUPR1 SHISA8 THBD GLOD5 ARR3 EFCAB7 KCNA6 TMEM132E MYF6 CCDC154 LACRT VAX2 C5AR2 IGIP CARD6 GFRA4 ITPKA SLC8A3 PDK4 CLCNKB TMEM156 DNAH8 TEX36 TEX35
CASQ1 IL37 ANXA8 NLRP8 ZNF774 EPO GPR149 KCNA5 CCNA1 GPD1 DCST1 GCNT3 NPAS4 FGD5 PTBP1 AMBP CDNF LRRC8E GJD2 BGN GLB1L MAML3 TMEM238L CXCL1 OLFML2B
NUDT15 HROB FABP7 PHAX TMX4 NKX1-2 RASL11A CD177 BEX2 PPP1R3D EXOSC5 DAG1 GTF3A SEC23A PRDM6 PLGLB2 TTC36 ICE1 SPATA24 FBXL3 NLRX1 KRT18 PRXL2C PIP4K2A ZNF385D
IARS1 MTERF2 TMED8 MIS18BP1 PHACTR2 SGO2 DYNLL1 CREB3L1 MAP3K13 NUDCD3 GLCCI1 ARHGEF16 ZNF212 DHX15 CAP1 GOLT1B DCUN1D2 ZNF680 ANP32B C8orf82 UCHL5 TLCD1 RAI1 CCDC6 TMEM120A
MMP16 C14orf119 NPAT ESCO2 ABCB5 EEF1D WHRN RBM6 PRDX5 LMNB1 MED8

Decreased expression (128):
MFAP4, POLR2J2, TLR5, HSPB2, ATP2B3, RGS21, PHYHIPL, DPRX, WNT9B, DCAF6, CD53, ALDH3B1, CCDC13, C1orf87, MUSK, SLC25A41, IPCEF1, PLP2, EGFL6, CUTA, FAM167A, PLEKHG7, KDM6A, SERPINC1, IFITM10,
SDR16C5, ANGPTL8, MATCAP2, MROH5, TCAP, CDH17, CLEC4A, PLCD4, AKR7A3, TRPC7, PNLIPRP2, SEMA4G, GLYATL1B, STRIT1, GRIN3B, C9orf43, ITGB7, FOXM1, VMP1, SDCBP2, DUSP2, IDS, RCOR1, ACACA, LRRN3,
MEGF9, PAK3, CDPF1, BCL9, MC1R, SCART1, ZNF256, MRAP, DHX57, CFAP52, RPL26, ANKRD37, MRPL24, SV2A, SRSF2, NUDT10, TMCC3, ZNF221, SHROOM1, GDA, RNASEL, RNFT1, RHBDF2, MFAP1, CTCFL,
EIF2B2, SLC25A26, CELSR3, PCYOX1, AP4S1, C1orf210, SURF1, GDPD4, PADI2, HFE, VCL, TTLL5, DNAAF2, PUS1, CNTD1, GREM2, TAGLN, SCARF1, WDR31, CYP2C18, OGFR, MBTPS2, MGARP, TINCR, ACSBG2,
HINFP, ARRDC2, CHST10, TGFB2, UBE2F, GLOD4, MND1, MIPOL1, AGAP9, MAU2, COQ5, MICALL1, NEDD1, TRMO, CDC5L, RNLS, LANCL2, B3GAT2, GPHRA, FGGY, TTLL1, KCNAB1, PNPLA6, CHCHD7, RUFY1,
RTN4R, PRELID3A, ACHE

Set: MPC2
mitochondrial pyruvate carrier 2.  (NCBI Entrez Gene Database, 25874)
